BRD-K72723676_Benzethonium chloride_MCF7_24.0_h_10.0_um
Homo sapiens, Harmonizome dataset LINCS L1000 CMAP Signatures of Differentially Expressed Genes for Small Molecules

Set type: small molecule perturbation
Association: gene-small molecule associations by differential expression of gene following small molecule perturbation
Measurement: gene expression by L1000 assay

Increased expression (110):
1060P11.3 ADM ARHGEF2 ASNS ATF3 ATF4 ATP2B1 BHLHE40 CCNG2 CD55 CDKN1A CTH CXCL9 DCLK1 DDIT3 DDIT4 DHRS7 DNAJB9 DUSP4 DUSP5 ECM1 EMX2 FNDC3B FTH1 G0S2
GADD45A GADD45B GCLC GFPT1 GPNMB H2BC21 HERPUD1 HMGCS1 HMOX1 HSP90B1 HSPA13 HSPA6 HYOU1 ICAM1 IER3 IER5 IFRD1 INSIG1 JUNB KDM3A LAMP3 LDLR MAFF MAGED1 MAP1LC3B
MARCHF6 MKRN1 MSMO1 MTSS1 MYC NFIL3 NFKBIA NIBAN1 NPC1 NR4A1 NR4A2 NRIP1 NUCB2 NUPR1 OSBPL10 PCK2 PCSK1 PMAIP1 PPP1R15A PRKCH RIOK3 RIT1 RNF19B ROBO1 SARS1
SAT1 SCNN1A SEC24D SEC31A SERP1 SERPINA1 SERPINA3 SH3YL1 SHMT2 SLC35F2 SLC38A1 SLC3A2 SLC7A1 SLC7A11 SLC7A5 SNHG32 SOD2 SPART SUCO TES TGFA TIMP1 TNFAIP3 TRIM2 TSC22D3
UFM1 UPP1 VEGFA WAC WARS1 ZFAND5 ZFP36 ZMAT3 ZNF292 ZNF91

Decreased expression (68):
ASF1B, B3GNT1, BIRC5, CCNA2, CCND1, CD9, CDC25A, CDC45, CDK1, CXCL14, DSCC1, DUSP22, DUT, ECHS1, EFEMP1, FABP5, FAM111A, FEN1, GAL, GINS1, GINS2, GRWD1, HOXC6, HPGD, ICMT,
ITGB1BP1, LAGE3, LAPTM4B, LIG1, MCM10, MCM2, MCM3, MCM4, MCM5, MCM6, MELK, MYBL2, MYCBP, NDUFAB1, NFIB, NUTF2, PAFAH1B1, PCLAF, PI3, POLE2, POLR2L, POP5, PPIF, RFC5, RNASEH2A,
RRM2, RUVBL1, S100A9, SDC1, SELENOW, SLC5A6, SLPI, SNRNP25, STMN1, TIMM8B, TK1, TMEM14A, TSPO, TUBB4B, TUBB6, TYRP1, UNG, ZWINT
